Nevirapine-29 mg/kg in Saline-Rat-Liver-1d
Rattus norvegicus, Enrichr library DrugMatrix

Set type: genes differentially expressed in rat or human cells and tissues after a compound
Resource: https://ntp.niehs.nih.gov/drugmatrix/

Up-regulated or higher (328):
Fam98a, Stradb, Hsd17b2, Fbxo9, Pnrc2, Aadac, Nap1l4, Psme4, Gnmt, Rbis, Chmp5, Acadm, Babam2, Asxl1, Baat, Apoa5, Tmem205, Vdac2, Hbp1, Btf3, Mrps5, Ppp1ca, Bri3, Mrps25, Ndufa5,
Timm17a, Khk, Ugdh, Mrpl43, Fabp7, Uba2, Prdx4, Wdr12, Tbca, Mrpl28, Ghdc, Plau, Rab11a, Pecr, Itih4, Smagp, Hbs1l, Psmb10, Cdh1, Selenbp1, Cth, Nfe2l2, Urah, Gsta2, Gc,
Dcxr, Emc3, Acsl4, Cdh17, Cpt1a, Popdc2, Cyp2c6, Glyatl2, Pigr, RGD1564906, Alad, Erlin1, Pld2, Atp6v0b, Acaa2, Acadl, Gabarap, Gamt, Cul3, Tmed7, Cxxc5, Cox7a2l, Scp2, Tnf, Sub1,
RT1-Da, Ube2l6, Selenow, Lage3, Adora3, Marchf6, Cept1, Ddc, Slc40a1, Eif5, Rpl6, Ces1c, Ftcd, Puf60, Akr1d1, Eif2s1, Asgr2, Sds, Tpp1, Banf1, Hspa8, Grpel1, Pfkfb1, Papss1, Enpp2,
Nr1i2, Slc6a13, Snx3, Ndufb8, Tmem176a, Cdk11bl1, Sar1b, Clec4f, Hexa, Mrpl16, Slc25a3, HSD3B, Alpk3, Yipf1, Nipsnap1, C1qa, Cops9, Hacl1, Pgam1, Abcb11, Pex19, Aldh3a2, Rmdn3, Inmt, Pklr,
Dram2, Slc25a30, Itm2c, Mat1a, Stap2, Zfand6, Mrps23, Araf, Ppp4r3a, Tmem223, Mtch2, Psmb9, Serpina3c, Smad5, Mgat3, Prps1, Plg, Map4k3, Pcca, Farsb, Atp5po, Mag, Rps15, Akr7a3, Dnajb9,
Xirp1, Gadd45gip1, C1qc, Kcna2, Nrep, Cyb5a, S100b, Ppp1cb, Anpep, Bzw1, Naxe, Alb, Smim14, Vps51, Timm23, Capn15, Ubl3, Serpind1, Hmga2, Pfdn1, Gstt3, Lamtor2, Kat2b, Cdv3l1, Pole4,
Mtarc2, Tcp1, Pbld1, Tmem256, Tfam, Apoa2, Grhpr, Abcc2, Usp18, Comtd1, Eif4a1, Tmem14c, Nedd8, Clk4, Guk1, Nit2, Serpina3n, Npc2, Tyrobp, Rmnd5a, Tacr1, Cyp3a18, Mbl1, Rraga, Sc5d,
Ca3, Atp5mc3, Crym, Psme1, Mpst, Ncln, Mcee, Kiaa1191, Cela1, Timm13, Cope, Polr2i, Proc, Ttc1, Scn4a, Itpa, Macrod1, Chst10, Isca2, Vps29, Lurap1l, Acad8, Pfdn5, Mapkap1, Dapk1,
Lrp11, Csde1, Spp2, Rarres2, Cnppd1, Ccs, Gstm1, Apoa1, Glod5, Rnd2, Cdo1, Rps17, Eif3g, Rpl39, Gsr, Mrpl17, Ahcy, Cisd1, Maf, Sert1, Polr2c, Tspan12, Rnf128, Trap1, Fmo1,
Ccl6, Zfp180, Hao2, Sult1e1, Smarcc1, Htra1, Pom121, Cyp2c11, Psma6, Amacr, Ammecr1l, Churc1, Nlgn2, Wdr11, Pnp, Commd5, Psmd3, Helz2, Apoc1, Map2k5, Id3, Cdc42, Icam1, Ndufb11, Serpina10,
Slc2a2, Ppa1, Rnf5, Msrb1, Bsg, F5, Gclm, Katnbl1, Csad, Jtb, Unc50, Higd2a, Degs1, Mrps7, Cstb, Faap24, Ppp2r1b, Oas1k, Abhd14b, Irf9, Tprg1l, Nipsnap3a, Acadvl, Ugt2b15, LOC120101643,
Dio1, Atp6v1c1, Tmem50a, Rack1, Nptxr, Tarbp2, Vdac3, C5h1orf50, Clp1, Ephx1, Cpn1, Hadh, Tmt1a, Rpl18, Vwf, Pxmp4, Fcna, C5h1orf210, Cox14, LOC679725, Atp5mc1, Lrpap1, Ibsp, Hsd17b6, Dhrs1,
Psmb7, Inhbe, Jade1

Down-regulated or lower (272):
Aadat, Abcc6, Acaa1b, Acads, Acat1, Acly, Acox1, Acsl1, Acss2, Acta2, Acyp1, Adh1c, Adtrp, Auh, Agt, Akap4, Akr1a1, Akr1c14, Alas2, Aldh6a1, Ang, Aox1, Apoe, Aqp5, Arg1,
Arhgef28, As3mt, Tat, Atp5f1a, Atp5f1c, Atp5mc2, Avpr1a, Azgp1, Bach1, Bkgd, Bud31, C13h1orf115, C18h18orf32, C3, C4bpa, C4bpb, C5l1, C7h8orf82, Canx, Cavin3, Ccdc47, Cd302, Ceacam1, Cebpa, CES5,
Chpt1, Ciao2a, Clta, Cltc, Cmpk1, Cmtr1, Comt, Copa, Cops6, Cox7b, Cp, Cpb2, Csrp1, Ctdsp1, Ctsf, Ctsh, Cxcl12, Cyp1a2, Cyp2a2, Cyp2e1, Cyp2f4, Cyp3a23-3a1, Cyp4f6, Cyp51, Cyp7a1,
Dgat2, Dhtkd1, Uox, Dpp4, Ece1, Echs1, Eci3, Eef1b2, Eef2, Ehhadh, Enpp3, Esd, Etfb, Fabp1, Fads1, Fads2, Fah, Fahd2a, Fam162a, Fasn, Fbp1, Fbxw5, Fetub, Fgb, Fst,
Fth1, G0s2, G6pc1, Gck, Gclc, Gk, Glul, Gpalpp1, Hibadh, Hmgcs1, Hmgn1, Hp, Hrg, Hsbp1, Hsd17b10, Hspa5, Hspe1, Insig2, Itih3, Kank1, Kdelr1, Kdelr2, Lamp2, Lcat, Ldha,
Ldhal1, Lipc, Mal2, Marveld1, Me1, Mgat2, Mgst1, Micos10, Mif, Mrfap1, Mrpl27, Mrpl41, Mrps16, Mrps18b, Mrps35, Msmo1, Mst1, Mvd, Myh9, Napa, Ndufa3, Ndufaf8, Ndufb10, Ndufb5, Ndufs2,
Ninj1, Nme2, Notch2, Nr1h3, Nsdhl, Nudt4, Oaf, Os9, Osgin1, Otc, P4hb, Pabir1, Pacc1, Pah, Park7, Pcbp1, Pck1, Pdia3, Pdia4, Peli1, Perp, Pex13, Pgap6, Pgrmc2, Pitpnb,
Plbd2, Pmvk, Pnrc1, Pon1, Pon2, Ppp1r3c, Prdx1, Prodh2, Prph, Psma4, Psmb3, Psmb4, Psmg1, Pts, Pttg1ip, Pxmp2, Rad23b, Rbm8a, Rbp1, Rcbtb2, Rcl1, Reep6, Reln, Retsat, RGD1561181,
RGD1565157, RGD1565889, Rida, Rnase4, Rnf10, Rnf130, Rpl10, Rpl10a, Rpl23, Rpl29, Rpl32, Rps11, Rps19, Rps5, Rps6, Rps8, Rpsa, Rrp7a, Sdc2, Sdf2l1, Secisbp2l, Selenof, Selenop, Serpina3m, Shfl,
Sigmar1, Slc25a25, Slc27a2, Slco1a1, Slco2b1, Smpd1, Sod1, Son, Sparc, Srd5a1, Srsf5, Ssr3, St3gal6, Stac3, Stard10, Sts, Sult1a1, SULT1C1, Sult2a1, Sumo3, Swi5, Sypl1, Tcea3, Tfrc, Tln2,
Tm4sf4, Tmed2, Tmed9, Tmem150a, Tmem97, Tnfaip1, Tpt1, Tsc22d1, Tsku, Tst, Tubb4b, Ugp2, Uqcrc2, Uqcrh, Vkorc1, Vtn, Wbp1l, Wbp2, Wdr83os, Xpo7, Ybx3, Zfp354a
